Gene set: Talc_KATO III
Species: Homo sapiens
Database: Harmonizome dataset Tahoe Therapeutics Tahoe 100M Perturbation Atlas
Description: Talc perturbation in KATO III cell line (Tahoe Therapeutics)
Set type: drug perturbation
Association: gene-drug perturbation associations by differential expression of gene following drug perturbation
Measurement: gene expression by RNA-seq

Increased expression (100):
FGFR2, PTMA, FTH1, H1-0, ANXA1, HSPA5, HM13, P4HB, GOLGA4, RPS3, NPSR1, GARS1, AGR3, EIF1, ARL6IP1, SEC31A, PGK1, RPL18, FAM13A, SRP54, ZCCHC7, PMM2, RPL4, HLA-A, AGAP1,
TMF1, HERPUD1, CDK13, P4HA1, KDM3A, GFPT1, MORF4L2, AREG, TAX1BP1, GOLGB1, EIF2S2, ARHGAP32, KLF5, DNAJC3, COG5, RBM39, NPM1, ANXA2, ENO1, CSDE1, RAB1A, HSP90B1, IARS1, DDIT4, HKDC1,
RPL37A, ANKHD1, RABGEF1, TAF1D, KRT17, RPS12, PGM3, MUC17, SEC61A1, KMT2E, SETD5, DSG2, ANKRD11, KLHL29, FNIP1, RPS2, EHBP1, CANX, NFE2L1, ZNF706, CYCS, LAMB3, OSBPL2, PDIA6, AP2B1,
SYNCRIP, SRPRA, PIP5K1B, AHNAK, EIF2AK1, ARFGAP3, PREPL, BCLAF1, WARS1, SEL1L, ERRFI1, TCEA1, SELENOK, TAS2R14, SCFD1, PSMB1, PAPOLA, ARFGEF3, TPM3, PCBP1, YWHAE, PPP1R15A, DNAJC25, HDLBP, SEC22A

Decreased expression (100):
CTNNB1, GPRC5A, HSP90AA1, TMSB10, RPL35A, CEMIP, GAPDH, IFI27, GMDS, SERPINB1, ADAM9, KRT8, MUC1, CALR, CLDN4, LOC112694756, SCD, C6orf132, EGR1, RPS21, WWC1, ACTN4, ITGA2, RPL38, YWHAB,
TXNRD1, FAT1, PKM, TNRC18, STK24, ST14, BCL2L1, LOC102724023, INSIG1, PPDPF, YWHAZ, B2M, TOP2A, SPTBN1, TNFRSF21, NDRG1, TM4SF1, PABPC1, NCEH1, UBE2H, SPINT2, ATP11A, EIF4A2, SLC7A11, TMC5,
ATF5, ASPH, EIF2AK2, ATRX, ATF7IP2, RBM47, GPX2, RNF213, ITGA6, CEACAM5, SEPTIN9, EPCAM, YAP1, LRRTM4, RNF43, CBX3, PDIA3, KLF3, KRT19, BPTF, ID1, RPLP1, DDX5, H3-3B, S100A9,
POTEF, SPIDR, ANXA11, TBC1D5, ACSL1, SHB, CD55, TFF2, PRELID2, RPL23, AVL9, ITGB4, ACTR2, S100A10, TC2N, JUP, TNS4, LIMA1, IER3, LIPH, DPY19L1, TMEM45B, ALCAM, ITPKC, GSK3B
